# BRD-K99077411

Organism: Homo sapiens
Source: Harmonizome dataset LINCS L1000 CMAP Chemical Perturbation Consensus Signatures
Set type: small molecule perturbation
Association: gene-small molecule associations by differential expression of gene following small molecule perturbation
Measurement: gene expression by L1000 assay

Increased expression (238):
MTERF1, KIF18A, RCHY1, GLRX5, SEC61A2, POP5, MAPRE1, LSM3, GDAP2, INTS12, AP4S1, TMED2, DONSON, POLA1, NPC2, KRT10, PLEKHF2, SPCS1, TMEM38B, DCLRE1B, POLR2G, WDR41, STRAP, ASB7, RHEBP1,
DBR1, ZNF304, E2F8, TMEM242, CENPI, UNC119B, SRP14, VPS33A, RBM6, TMEM59, ZNF552, EXOC7, RFC1, ABITRAM, MFAP3, RPL15, PTGES3, COX6A1, SGCB, STXBP6, PTTG1, CDC16, MED21, KLHL9, GGH,
VPS26C, UFD1, RPP30, BORA, MRPL36, CEP135, PAPOLA, RBBP7, ERO1B, BEX1, SNX3, MOCS2, C9orf40, TTK, METTL18, CRBN, SNX24, LIPT1, ZNF37BP, SPINK1, TFG, ING3, CLN5, USO1, PLEK,
MRPL44, OXSM, TMEM106C, CCDC92, CCNE2, PLK4, HMGN2, EIF2B1, PRPF18, CRIPT, EFCAB11, ERP44, ZNF175, GLT8D1, PSMC3IP, ABRAXAS2, KIAA0586, MTHFD2L, MRPS18C, KIF23, TBC1D19, CNOT8, SP140L, P2RY14, CXCL11,
PRDX4, ZNF571, ORC3, SNRPD2, WDR48, ZBTB39, ZBTB10, WDR33, GLMN, MAGEA10, CCL11, QTMAN, TANK, MTRF1, MAT2B, ZSCAN5A, ITGB3BP, LSM1, RNF139, ATAD2, ZBED8, LTA4H, ATF7IP2, COX7A2L, TSPAN6,
ISCU, RNF130, VCPIP1, CGRRF1, TDP1, AP3S1, CCDC59, EAPP, CD86, MBNL3, AOC4P, GABARAPL2, ZNF177, CACYBP, ZNF134, RNF14, NCOA4, FERRY3, ARL1, GPR65, PSMC2, ASMT, GAL3ST4, ZNF16, CREG1,
CYB5R4, NSUN3, DNAJC9, PAAF1, ARHGAP1, NR2C2, ENOX2, NFYB, PCCB, SAE1, KNTC1, CYP20A1, PNRC1, ALDH7A1, RPS21, ZFP64, CDKN2C, ATP6V0A2, SMC6, BRAF, NRAS, BAG4, FIRRM, NDUFS4, NEK4,
SERF2, ARPC3, CARD8, ORC4, LRRC1, MORF4L1, FBXO9, RAD54B, CRYZL1, HSPA4L, TRIM23, RHOA, BMP2K, PDE6D, GOLPH3L, PGGT1B, APOO, DARS2, ZMYM6, FBXO5, CNTLN, CRADD, PDZD8, HEXIM1, OSER1,
PRKAA2, LDAH, ARPC5, KLHL26, UBL3, RIT1, ATP5PD, IKZF5, GPR85, ATP5F1C, SNAP23, SPC25, RNGTT, PLPBP, CIITA, ASH2L, PFDN1, ATG12, CENPC, ARL3, HADHB, PRKAR2B, PIGC, PMPCB, ATP6V1E1,
SATB2, BBS10, TUBA1B, ZNF10, SLC39A9, DCTN4, GTF2B, TRAF6, ATP5MF, UBE2B, SEC11A, CDK7, COMMD3

Decreased expression (297):
PEPD, CAPN15, LPAR2, SH2B2, GSTZ1, GMIP, DUS2, TNK2, ARID1A, ETV5, POLR1B, SLC6A20, CABIN1, CACNG5, HOMER3, TNPO1, ZYX, MAPK8IP3, CLCN7, ZNF611, SLC25A10, POU5F1P3, RHOT2, PXN, UBQLN4,
HSF1, GRINA, OGDH, PAX7, C1orf216, MOGS, PES1, MYO9B, ELAC2, ENG, KIF3B, APOBR, VAC14, EPHB4, PRKAR1B, TMEM161A, DLGAP4, HAUS2, TRAF4, TRABD, FAAP100, FOXI1, MAP3K11, ARFGAP3, LTB4R,
EFHD2, VARS1, LGALS14, ESF1, SUPT5H, CNOT3, FBXL6, MED16, COL7A1, DOCK6, ATP8B1, RGS17, KIRREL1, DEAF1, FBXW12, ZNF721, MRPL28, COL18A1, ITGA5, ZNF3, ELOVL6, PODNL1, NFIC, SNAPC4, TMEM74B,
SLC25A22, TMEM53, FKBP8, EXTL3, SMARCB1, SF3A2, PTK2B, GDF3, YWHAE, LY6E, CC2D1A, KLF13, FOXN3-AS2, PTGER1, INTS1, GFOD2, DIP2A, NCR2, PGPEP1, HGS, NFATC1, ITPR3, IL9R, SBNO2, EIF3B,
GNG13, SLC4A2, GAS2L1, NCLN, LRRC41, TMEM259, PXDC1, MATN1, SH2B1, DNAJC17, SLC67A1, ADGRL1, R3HDM4, MMP15, RUNX3, MRPL12, ARHGEF1, KRT85, BOP1, RAD23A, ITGB7, POU5F1B, ST3GAL2, PDLIM2, KRT35,
KDM6B, ABCC3, SIPA1, RRP1, HNRNPA3, TPRA1, JAK3, XAB2, NUDC, RNF216, RUSF1, BMP10, EPHB1, DUS1L, KCNC1, POMT2, HIP1R, PCIF1, XRCC2, FHOD1, SUPT6H, ATP5F1D, TLE5, TSSC4, RHBDD3,
CCND3, AZGP1, IGFBP6, RBM8A, E4F1, DTX2, CLN6, RFX1, CHRM4, ORAI2, ALPK1, ZNF160, KLF15, BTBD2, CUX2, RALGDS, MGRN1, EDC4, CSNK1G2, HTR1B, NCR3, ZNRF4, TSPO2, PRRC2A, FSHR,
TMEM143, PRR11, DPY19L1, ABCB8, MPST, PRKCE, ECE1, BMERB1, FGF4, WNT3, KRT81, TBC1D8, ZDHHC24, F12, SPTB, SLC35E1, GRM1, SF3B4, GGTLC1, ADAM15, SGTA, POTEKP, DRC4, LRFN4, UBTF,
GRIN2A, SCAMP4, FASN, CLUH, SFTPA2, PIDD1, NNMT, CLCF1, PARVB, RBCK1, KCNN4, TFAP2B, PKN1, ARHGEF11, CBLC, RIMS1, VPS37B, CYP2D7, OR10J1, LTBR, FASTKD4, BRD4, ACD, THAP4, ANKMY1,
PITPNM3, NECTIN2, ARTN, TEC, AP5Z1, TNK1, PTGS2, TARS2, CYP2U1, TEAD4, TRAF2, PLEKHO1, FHIP2B, RHBDL1, LYPLA2, APBA3, MAPRE3, RRP7A, IL12RB1, PLXNB2, DAGLA, SIGIRR, REX1BD, GTF2F1, MEGF6,
CAV2, RFNG, SPI1, HMGA1, RASL10A, PTPN6, DNASE1, PSD4, ZNF701, RAB11B, TBL3, PLEC, PLXNA1, AVL9, MZF1, TRIM10, SPHK1, CORO7, HOXB1, PIP, RHBG, EFCC1, GSK3A, CENPB, PLEKHG6,
COL1A1, BET1L, MGAT4B, RFPL2, TMEM222, DCAF15, TFR2, PDE6G, WDR46, GTF3C5, FOXK2, RCVRN, CHPF2, CACNB1, PA2G4, TRPC2, GABBR2, GATAD2A, CYBC1, INPPL1, GPR12, EFNA5
